Organism: Homo sapiens
Source: Enrichr library L1000 Kinase and GPCR Perturbations
Set type: genes differentially expressed after knockdown, knockout, mutation or overexpression of the named gene
Resource: https://clue.io/

Up-regulated or higher (300):
ABCA11P, ACHE, ACOT11, ACR, ACVR1B, ADAM30, ADAM3A, ADAM7, ADCY6, ADCY9, ADGRF1, ADGRV1, AFF2, AGGF1, ALDH1L1, ALPG, ANKMY1, ANKRD36BP2, ANKRD55, AP4E1, AP4S1, APOBR, ARHGEF12, ARL3, ARL4D,
ARMCX4, ARSD, ASIP, ATG12, ATG4B, B3GNT1, BCO1, BTBD7, C1QTNF1, C6orf47, CACNA1G, CAPN11, CCDC92, CCNJL, CDK13, CEP131, CFAP43, CHD7, CIRSR, CLCC1, CLCN2, CNTNAP3B, CPLANE1, CPSF4, CREBL2,
CRYBB2P1, CRYZL1, CSF2, CSPP1, CTDSPL, CYLC1, CYP2U1, DCAKD, DDX42, DEFB126, DELEC1, DGCR2, DHRS12, DIS3, DPY19L1P1, DRC11, DRD3, DSTYK, EEA1, EGF, EIF5A2, ELAC1, EMX1, ENTREP2, EVC,
EVI5, EXOSC1, F10, F2RL2, FAM168B, FAM20B, FBXO38, FCGR1A, FETUB, FGF22, FKBP6, FLJ13224, FLJ20712, GAB1, GABRG3, GIGYF2, GJA9, GLRA1, GLYR1, GNAT3, GOLGA8G, GOSR2, GPATCH2L, GPR132, GPR173,
GPR32, GPR45, GPR75, GPX5, GRM6, GTPBP10, GUCA2B, H2AC13, H2AC4, H2BC10, H2BC15, H2BC3, H4C2, H4C4, H4C8, HMGCR, HMHB1, HNF4G, HNRNPA3P1, HUNK, IFT38, IFT54, IL17A, IL25, INPP5B,
IPO8, IQCH, ITSN1, KANSL1L, KCNIP2, KCNV2, KDM2A, KIAA0087, KIAA1654, KIF25-AS1, KLF17P1, KLHL20, KLRA1P, KLRC4, KMT2D, KPLCE, KRIT1, KRT37, KRT83, L3MBTL1, LAMB4, LATS1, LCOR, LEPR, LHCGR,
LIMD1, LIMK2, LINC00472, LINC00588, LINC01558, LINC01587, LMAN2, LOC100130331, LOC100130354, LOC100506162, LOC157562, LOC646934, LOC729164, LPAL2, LPCAT3, MAGEB3, MCPH1, MINDY2, MMP26, MMP27, MROH9, MSI1, MSTN, MTHFSD, MYCT1,
MYO1B, MYO7B, N4BP2L1, NAB1, NCR2, NEU2, NPY4R, NRCAM, OCLM, OGFOD3, ONECUT1, OPRD1, OR12D2, OR1F2P, OR2B2, OR2F1, OR3A2, OR7A17, OR7E24, PARP11, PAX8, PCBP3, PCCA, PCDH11Y, PCDHGA11,
PCSK6, PCYT1A, PDE7B, PGK2, PGRMC1, PLA2G15, PLA2R1, PLCH1, POFUT2, POLDIP3, PRAMEF10, PRDM12, PRDM13, PRDM9, PRKD1, PTH, R3HCC1L, RAB40A, RAD52, RARS2, RFPL1S, RFPL3S, RFX1, RFX3, RNF32,
ROM1, RPS19, RPS6, RRN3P1, RTF1, RUNX1, RXFP3, RYR2, SBSPON, SCARB1, SCN7A, SDF4, SEMA3D, SHCBP1L, SIGLEC8, SLC25A30, SLC4A5, SLC9A3, SOX3, SPATA31C2, SPATA31F2P, STAMBPL1, STK25, STK3, SULT1A2,
TBX1, TCF12, TECTA, TEX12, TEX13B, TEX15, THAP1, THPO, TIGD6, TLL2, TMEM259, TNFRSF4, TNFRSF9, TNKS, TNP2, TRAV8-3, TRGV5, TRIM15, TRO, TRPM1, TSGA10, UBE2I, UBE2L3, UBR2, URB1,
VPS13B, VSTM4, VWA7, WBP1L, WBP4, WDR44, WNT2B, WNT4, XYLB, YIPF4, ZBTB33, ZC2HC1C, ZFC3H1, ZFTRAF1, ZKSCAN5, ZNF205-AS1, ZNF280D, ZNF334, ZNF480, ZNF550, ZNF75D, ZNF770, ZNF79, ZNF813, ZNF84

Down-regulated or lower (300):
AAK1, AARSD1, ABCC8, ABCF2, ACKR2, ACTG1, ACTR8, ADAM5, ADCK2, ALX4, AMBN, AMELY, ANXA7, ARID3B, ARK2N, ARPP19, ARR3, ART1, ASIC3, ATAD5, ATP2B3, AUNIP, BPY2, BRD7P3, BTN2A3P,
BUB1, C19orf73, CACNA1I, CACNB4, CAMK2A, CAMK2B, CC2D1A, CCDC70, CDH18, CENPF, CEP97, CFL1, CGGBP1, CHAF1A, CHMP4A, CHRNE, CHST8, CHTOP, CLTCL1, CNGB3, COQ3, COX10, CPSF6, CRHBP, CST8,
CTNNA3, DDX28, DLGAP2, DNTTIP2, DOCK5, DOHH, DTNB, DTX2P1-UPK3BP1-PMS2P11, DUX4L8, EFCC1, EFR3B, EIF2B5, EIF4EBP1, EMILIN2, ENOPH1, EPS15L1, ERCC4, ETV3, EXOG, FAM120C, FAM131B, FH, FOXC2, FOXH1, FOXN1,
FOXRED2, FRS3, G6PC2, GABRA1, GABRG2, GABRR2, GDF9, GGA3, GJA5, GNRH2, GP2, GPR50, GRIA3, GRTP1, GSN-AS1, HAUS5, HEYL, HGH1, HNRNPD, HNRNPDL, HSD17B10, HSD3B1, HTR1D, HTR4, HTR5A,
HTR6, IARS2, IL11, JTB, KCNA4, KCNAB3, KCNB2, KCNJ4, KDM4D, KHDRBS2, KIF20B, KRT81, LENEP, LIMK1, LINC00474, LMNB1, LOC100131510, LRAT, LRRC20, LRRC75B, MAP3K10, MAP4K2, MAP6D1, MAP7D3, MED14,
MED18, MELTF, METTL13, MIS12, MMP20, MRM1, MRPL19, MRPL9, MRPS22, MTA2, MTHFR, MUSK, MYC, MYO9B, NCKIPSD, NECTIN1, NFKBIB, NKX3-1, NOS1, NR2F6, NSD1, NUDT7, NUP214, NUP54, NUP85,
NUP93, NYX, OCEL1, ONECUT2, OPRK1, OPRL1, OPRM1, OR10C1, OR1D2, OR2S2, OR5I1, PADI4, PAFAH1B3, PAICS, PARP1, PCDH1, PCDHB1, PCDHGA1, PCMT1, PCSK7, PDE11A, PEX16, PHF24, PHGDH, PITPNM3,
PKMYT1, PNLIP, POLR1G, PPAT, PPIA, PRDM11, PRDM14, PRDM8, PRICKLE3, PRKN, PRPSAP2, PRSS23, PSMD2, PSMD9, PSME3IP1, RABGGTA, RABL6, RAD51B, RBL1, RBM19, RBM28, RBM34, RDH8, RECQL5, RGS6,
RGS7, RIN3, RPL19, RPL21, RPL24, RPL27, RPL32, RPL39, RPL3L, RPL7A, RPL9, RPS12, RPS13, RPS15A, RPS23, RPS27, RPS4X, RPSA, RS1, RUNX2, S100A6, SDHB, SERPINB10, SGCB, SH2D3A,
SIGLEC7, SIRPB1, SIRT1, SLC19A1, SLC22A13, SLC35F6, SLC38A7, SLC4A1AP, SPAG5, SPAM1, SPPL2B, SSX7, ST3GAL6, STAU1, SYN3, SYNGR1, SYNGR4, SYPL1, SYT5, TAAR3P, TAB1, TACO1, TAFAZZIN, TARBP2, TBR1,
TCP10L3, TEDC2, TES, TIMELESS, TIMM8A, TMCO1, TMEM109, TNK1, TNNI3K, TOP3A, TPSD1, TPX2, TRAIP, TRIM3, TRMO, TRMT1, TRMT44, TROAP, TSPY1, TUB, TUBA1C, TUBG2, UBA3, UBC, UBE2C,
UBE2D4, UCP3, URB2, USP2, VAC14, VIPR2, VPS11, VPS53, WIZ, WNT3, WRAP53, YJU2, YY2, ZBTB7C, ZC3H7B, ZFP64, ZNF174, ZNF221, ZNF236, ZNF335, ZNF460, ZNF576, ZNF671, ZNF821, ZSWIM1

Gene set: TGFBR1 knockdown 96h A549
